Organism: Homo sapiens
Source: Enrichr library RNA-Seq Disease Gene and Drug Signatures from GEO
Set type: genes differentially expressed between conditions of a GEO RNA-seq study
Resource: http://www.ncbi.nlm.nih.gov/geo/

Up-regulated or higher (497):
ABCC1, ABCE1, ABCF2, ACSL5, ACTG1, ACTN1, ACTN4, ADAM10, ADAM9, ADIPOR1, ADIPOR2, ADRM1, AGPAT5, AGPS, AHCTF1, AHSA1, ALDOA, ALYREF, ANKRD11, ANLN, ANP32B, ANXA1, ANXA11, ANXA2, ANXA5,
AP2S1, AP3S1, API5, APP, ARF4, ARIH2, ARPC1A, ARPC2, ASAP1, ASNS, ASPH, ATP13A3, ATP5MC2, AXL, AZIN1, B4GALT2, BAG6, BLTP2, BTG3, BUD23, BZW1, C1QBP, CACUL1, CACYBP, CALM2,
CALM3, CALR, CALU, CANT1, CAP1, CAPNS1, CAPZA1, CAPZB, CARNMT1, CBX1, CCDC47, CCN1, CCND1, CCNI, CCNY, CCT2, CCT3, CCT4, CCT5, CCT6A, CCT7, CD59, CD63, CDC25A, CDC6,
CDCP1, CDK16, CDV3, CENPN, CFL1, CKB, CLIC1, CLIC4, CLPTM1L, CLTC, CLU, CNN3, CNOT6, COL12A1, COL18A1, COLGALT1, COPS3, COTL1, CRIM1, CS, CSDE1, CSNK1A1, CTBP2, CTNNA1, CTNNAL1,
CTNNB1, CTSD, CYRIB, DDOST, DDX18, DDX21, DDX39A, DENR, DIAPH1, DICER1, DPP9, DPY19L1, DRAP1, DUSP5, ECE1, EEF1A2, EEF1B2, EEF1D, EEF1G, EFHD2, EIF1, EIF1AX, EIF2S1, EIF2S2, EIF3C,
EIF3CL, EIF3D, EIF3H, EIF3I, EIF4G1, EIF5, EIF5A, EMC1, EPHA2, EPRS1, ERBIN, ETV5, EXOC5, EXT2, EZR, F3, FAU, FGFRL1, FLII, FLNB, FLNC, FOSL1, FSCN1, FTH1, FXR1,
FYTTD1, GALNT1, GAPDH, GARS1, GART, GDF15, GFPT1, GHITM, GIPC1, GLO1, GNAS, GNB1, GPRC5A, H2AZ1, HAX1, HDLBP, HLA-A, HLA-B, HLA-C, HMGA1, HMGA2, HMGB1, HMGB1P5, HMGB2, HMGCS1,
HMGN1, HNRNPA2B1, HNRNPAB, HNRNPH3, HSF1, HSP90AA1, HSP90AB1, HSPA5, HSPA9, HSPB1, HSPD1, HSPH1, HYOU1, IARS1, IBTK, IFFO2, IGF2BP2, IMPDH1, IPO5, ITGA2, ITGA6, ITGB1, ITGB5, JAK1, JPT1,
KCMF1, KDELR1, KIF1C, KIF5B, KPNA2, KPNA3, KRT18, KRT8, LAMC1, LAPTM4B, LARS1, LDHB, LIMA1, LMAN1, LMNB2, LONP1, LTAP1, LYPLA1, MACF1, MAF1, MALT1, MAP1LC3B, MAP2K3, MAPK1, MAPRE1,
MARS1, MBTPS1, MCMBP, MFN2, MIDN, MKNK2, MPRIP, MSN, MT-CO2, MT-ND1, MT-ND2, MTHFD2, MTPN, MTRNR2L1, MTRNR2L12, MTRNR2L8, MYC, MYL12B, MYO5B, MYOF, NACA, NARS1, NF2, NFE2L1, NME2,
NOMO1, NOMO2, NOMO3, NPM1, NR1D2, NRAS, NRBP1, NUCLEOLIN, NUP155, NUP58, OAZ1, ODC1, OSTC, P4HB, PABPC4, PAFAH1B2, PAPOLA, PARK7, PCBP2, PDIA6, PFDN2, PFN1, PGAM1, PGK1, PHGDH,
PHTF2, PKM, PLEC, PLEKHB2, PLIN3, PLOD1, POLD2, POLE3, POLR2A, POMP, PPIB, PPP1CA, PPP1CB, PPP1R14B, PPP2CA, PRDX3, PRKAR1A, PRMT1, PRMT5, PSAP, PSAT1, PSMA2, PSMA4, PSMA7, PSMB1,
PSMB2, PSMB6, PSMB7, PSMC1, PSMC2, PSMC3, PSMD1, PSMD11, PSMD13, PSMD14, PSMD2, PSMD4, PSME4, PTBP3, PTGES3, PTPN11, PTPRF, PXN, QKI, RABEP1, RAD23B, RAN, RANBP1, RAP1B, RAP1GAP2,
RB1CC1, RDX, RHEB, RNF10, RNH1, RPA1, RPIA, RPL10, RPL11, RPL12, RPL13, RPL14, RPL18, RPL18A, RPL19, RPL23, RPL23A, RPL24, RPL27, RPL27A, RPL30, RPL31, RPL36, RPL36A, RPL37A,
RPL38, RPL4, RPL5, RPL7, RPL8, RPL9, RPL9P8, RPLP0, RPLP1, RPLP2, RPN2, RPS10, RPS11, RPS12, RPS15, RPS17, RPS18, RPS19, RPS2, RPS24, RPS25, RPS27A, RPS2P5, RPS3, RPS3A,
RPS5, RPS6, RPS7, RPS8, RPS9, RPSA, RRM2, RSL24D1, RTN4, SAE1, SARS1, SBF1, SCRIB, SDC1, SDC4, SEC14L1, SEC23A, SEH1L, SERBP1, SERPINH1, SET, SF1, SGPL1, SHCBP1, SLC1A5,
SLC25A3, SLC2A1, SLC39A14, SLC3A2, SLC4A7, SLC7A11, SLC7A5, SMAD3, SMARCA5, SMN1, SMS, SMURF2, SNX3, SOD1, SPATS2L, SPOP, SQSTM1, SRP72, SRPRA, SRSF9, SSR1, SSR3, SSRP1, STARD7, STMN1,
STRAP, SUMO2, SYNGR2, SYTL3, TARS1, TASOR2, TAX1BP1, TCF3, TCP1, TEAD1, TES, TFDP1, TGM2, THBS1, TIMP2, TINAGL1, TMBIM6, TMED9, TMEM131, TMEM147, TMEM245, TNFRSF12A, TNRC6A, TNS4, TOP1,
TPM4, TPT1, TRAM1, TRIB3, TRIM8, TRIP12, TSPAN14, TSPAN5, TUBA1B, TUBA1C, TUBB4B, TUBB6, TWF1, TXN, TXNDC5, TXNL1, TXNRD1, TYMS, UAP1, UBA52, UBE2D3, USP12, VARS1, VASP, VCAN,
VCP, VDAC1, VTA1, WARS1, WBP2, WDR1, WDR82, WWC1, XBP1, XPOT, XRCC5, XRCC6, YARS1, YBX1, YBX3, YES1, YKT6, YWHAE, YWHAZ, ZC3H15, ZDHHC2, ZFP36L1

Down-regulated or lower (498):
MTATP6P1, XPO5, AHCY, IER5L, GLRX5, SON, MYO5C, PTPMT1, MIB1, EPOP, RAB11A, DBN1, COX6A1, TOB1, MT-ND6, SMARCE1, UBAP2, TMEM97, CHPF, RPL13A, GTF3C4, CFAP97, NUCKS1, PRKACB, TXLNA,
EIF4EBP2, PPP1R15B, TSPAN3, BRI3BP, PSMD3, VANGL1, GNPTAB, STK39, ZNF518B, LRRC75A, KPNB1, RETSAT, HNRNPH2, SLC43A3, PRKDC, UBA2, CCNT1, G3BP1, F2RL1, RRAGA, ARF3, HNRNPF, SSR2, GPBP1, WDR46,
KIAA1143, UBR5, UQCR10, MAVS, PAK2, HNRNPDL, UBR4, IRF2BPL, LRBA, DDX10, CBX5, ARCN1, ENDOD1, MCM4, SP1, ANKRD52, NIPA2, LLPH, UBAC2, SLC25A6, RPL41, SRSF11, PRP4K, ALDH1A3, H2AX,
PRC1, PHF6, LDHA, EID1, SOX12, DCAF7, CAV1, RPL15, CYB5B, HINT1, STIP1, CENPF, ITPRIPL2, TLN1, JUP, PES1, GANAB, ACLY, CBX6, POM121C, NUP210, SCRN1, RBM15B, RRBP1, ATP6V1F,
PIK3R2, PCBP1, FAM3C, MAPK1IP1L, PARP1, CMTM4, PNRC2, DHCR24, SELENOI, PLCB3, SUPT16H, NOC2L, SMARCC1, LPCAT1, NAP1L4, CNOT1, AKIRIN1, DCBLD2, MAL2, CTR9, VCPIP1, B3GNT5, MT-CO1, GTF2I, EI24,
PFKL, MDN1, MARCKSL1, STAMBP, HGS, NBR1, CHD2, PTPA, DAG1, HEXIM1, DCTPP1, SREBF1, CANX, RPL29, EHF, SRP9, CISD2, EHMT2, DDI2, ELFN2, COX8A, SCD, HSPA8, DDB1, CRK,
BCLAF1, MCM5, PERP, CPNE3, CPNE1, CDK2AP1, DSG2, PTMA, AP2M1, TOMM20, MCL1, AGO1, HNRNPU, EXOC7, NGRN, EWSR1, TOMM6, RPL39, TM4SF18, UBXN7, TMED2, HEATR1, RPL3, APLP2, IDE,
MAT2B, EARS2, TMPO, ENOPH1, FAT1, SEPHS2, MLEC, TRMT10C, ZNF770, RNF26, EIF3L, TPI1, TMSB4X, FASN, ATXN10, POLR1D, MRPS16, PRRC2C, MT-ND4L, EEF2, SLC25A5, AHCYL1, FEN1, HARS1, S100A6,
RHOBTB3, UBTF, RHOA, IER3, MAT2A, MIF, TMEM123, ITGB4, ITPRID2, RPL36AL, UBE2H, YWHAG, STK4, UTP3, TAF7, SELENON, DERL1, COX7A2, MTAP, FTL, WSB2, UBC, SZRD1, CAD, HNRNPA0,
PRNP, LRPPRC, KDM2A, SIGMAR1, FAM171A1, C6orf62, ZBED4, SGTA, SRSF3, EPCAM, TOP2B, MAGEB2, RBPJ, H3-3A, H1-10, GSTP1, CLDN7, FDFT1, CDK4, MT-ND4, ATRX, TNS3, UQCRFS1, PEG10, TUBB3,
MED14, DHX9, STK35, OAT, GPI, SRSF2, SQLE, SAPCD2, HNRNPH1, APEX1, CLDN4, CNN2, LGALS3BP, SF3B2, ZBTB33, ATP5F1A, RTL6, USP7, KRR1, ZNF146, GCN1, H3-3B, NQO1, VAPA, RAVER1,
SLC31A1, ATP5F1C, ERRFI1, PRPF8, G3BP2, QARS, MCM6, ARHGAP12, SLC6A8, KARS1, CDK6, PKP3, POLR2L, PHLDA1, KPNA6, IFITM3, NIPSNAP1, SRXN1, DHFR, NAP1L1, SOCS6, RCC2, UBE2L3, PCM1, CKAP5,
SCARB1, TCF25, AKAP12, MTDH, ATP5MC3, CSTF2T, CERS2, SORD, AKAP9, ARHGDIA, RPL6, RRN3, HUWE1, RNF43, SNRNP200, MT-CO3, HNRNPA1, TMSB10, DYNC1H1, ARF6, S100A4, RAB25, ZNF24, BTF3, SACS,
TFRC, HOXB9, MCM3, VIRMA, TPGS2, PRKCSH, PEBP1, ATN1, CLTA, NR2F1, MT-CYB, HMGN4, SEC61A1, UQCRC1, CYCS, MYO1C, NUP160, LTBR, SLC38A1, HNRNPK, CPOX, TOB2, IER2, IMPA1, EIF4B,
EIF4G2, SYNCRIP, HSPA1B, LAMP1, PAK4, CSE1L, FLNA, NUFIP2, RPS29, PDE4B, EIF3A, NELFCD, ADGRF1, ATXN2L, UBQLN2, RPL10A, DDIT4, CAVIN1, SPTLC2, SF3B1, LGALS1, PRDX2, SFN, CERK, TAF15,
TUBA1A, ATP2A2, GNG12, KLHL9, MEX3C, ETF1, KLF6, TPX2, PRR14L, TNRC18, WNT16, SLC39A9, UBE2V1, EREG, PAICS, MARCKS, NIBAN2, LRRC58, SMG1, FUS, KITLG, SOX4, PTP4A1, MYBBP1A, MYH9,
MTUS1, NDUFB8, KRT19, RPL7A, RPL32, NDUFV1, SMARCD2, C5orf24, PLCD3, PIGS, CCNG1, CRKL, TUBB, RRS1, SRSF6, KLF16, NONO, EIF4H, COPA, BRD3, GOLGA3, UBALD2, PPP3CA, SMARCD1, ZC3H13,
TSPYL1, IMP3, PCDH7, FAM168B, MT-ND5, SRRM2, SFPQ, SMIM3, TMEM132A, RBBP4, LUZP1, RPL17, ATXN7L3B, CHD4, ENO1, KBTBD6, PDP1, CHTF8, MRS2, ARPP19, RHOB, RABL6, NTSR1, APEH, RPS14,
AHNAK, LARP1, MRFAP1, ESRP1, TRIM59, OSBPL8, MALL, ANAPC5, CHERP, CD44, UHMK1, CD81, CDC27, ZKSCAN1, MKI67, TRAP1, MT-ATP6, TTF2, TRIM25, RLIM, RBM12, PGAM5, PTMAP5, PRRC2A, ANAPC13,
PHLDB2, PITRM1, BAG5, S100A14, FADS1, ADAR, ACACA, UQCRB, H1-0, RRP1B, ARIH1, SRSF8, IRAK1, CBX3, DST, MBP, TMEM167A, TOMM5, BRK1, PPP2R1A, DYNLL2, USP34, REPIN1

Gene list: DDPA5 HCT116 knockdown GSE56788
Study: GSE56788
